Organism: Homo sapiens
Source: Enrichr library Table Mining of CRISPR Studies
Set type: hits from tables of published CRISPR screens

Genes (11):
WNT1, WNT10B, WNT11, WNT2, WNT2B, WNT3A, WNT4, WNT5A, WNT6, WNT9A, WNT9B

Gene set: Gastrointestinal wnt populations ligands homeostasis, PMC5924520 (Table1)
Study: PMC5924520
